Set: sirolimus homo sapiens gpl8300 gds3603 chdir
Species: Homo sapiens
Database: Enrichr library Drug Perturbations from GEO 2014
Study: GDS3603
Set type: genes differentially expressed after treatment with a drug or compound
Resource: http://www.ncbi.nlm.nih.gov/geo/

Up-regulated or higher (1225):
32878_F_AT, AATF, ABCF1, ABI1, ABL1, ABLIM1, ABR, ACADVL, ACAP1, ACBD3, ACIN1, ACLY, ACO2, ACOT1, ACSL1, ACTR1A, ADA, ADAM17, ADAR, ADD1, ADGRE1, ADGRE5, ADNP2, AFG3L2, AHCTF1,
AHNAK, AHR, AI809970, AIF1, AIMP1, AKAP17A, AKR1B1, AL080205, ALAS2, AMD1, ANAPC5, ANP32A, ANPEP, ANXA5, AOAH, AP3B1, AP3D1, AP3S1, APLP2, APOBEC3G, APRT, ARAP1, ARAP2, ARF5, ARFGAP2,
ARHGAP1, ARHGDIA, ARHGEF1, ARHGEF18, ARHGEF2, ARID4A, ARID4B, ARID5B, ARL2BP, ARL4A, ARL4C, ARPC2, ARRB2, ASCC2, ASMTL, ATG14, ATOSB, ATP13A3, ATP1B3, ATP2B1, ATP5F1A, ATP5F1B, ATP5F1D, ATP5ME, ATP5MF,
ATP5PD, ATP5PO, ATP6AP1, ATP6V0B, ATP6V0D1, ATP6V1B1, ATP6V1B2, ATP8A1, ATXN10, AUTS2, AZIN1, B2M, BACH1, BAG1, BAG5, BAG6, BASP1, BCL2A1, BCL7B, BCLAF1, BECN1, BICRAL, BID, BIRC2, BLCAP,
BLOC1S1, BLTP1, BLVRB, BMI1, BNIP2, BNIP3L, BOLA2, BPGM, BRD1, BRD2, BSG, BST2, BTBD2, BTF3, BTF3P11, BTG1, BTG2, BTG3, BTN3A1, BUB3, BUD31, C11orf58, C1D, C1QBP, CALM1,
CANX, CAPN2, CAPRIN1, CAPZA2, CASC3, CASP4, CAT, CBFB, CBX6, CCDC28A, CCDC69, CCL2, CCL3, CCL7, CCNH, CCNI, CCSER2, CCT2, CCT3, CCT7, CD164, CD19, CD247, CD37, CD3D,
CD44, CD47, CD52, CD6, CD63, CD74, CD81, CD83, CD8A, CD9, CD99, CDC34, CDC37, CDC42, CDC42EP3, CDK11A, CDKN1A, CDKN1C, CDKN2D, CDV3, CEBPB, CEBPD, CEBPZ, CELF1, CENPC,
CETN2, CFD, CFL1, CFLAR, CFP, CGB2, CGRRF1, CHD1, CHD8, CHMP2A, CHRNB1, CHSY1, CHUK, CIB1, CIC, CIRBP, CIRSR, CIZ1, CKAP4, CKB, CLASP1, CLBA1, CLIP1, CLK3, CLNS1A,
CLSTN1, CMC4, CMTR1, CNOT2, CNOT9, CNP, CNPPD1, COPE, COPS3, COQ2, CORO1A, COX11, COX17, COX5B, COX6A1P2, COX6B1, COX6C, COX7A2, COX7A2L, COX8A, CPVL, CRADD, CREG1, CREM, CRIP1,
CRKL, CRY1, CRYBG1, CS, CSK, CSNK1D, CSNK1E, CSNK1G2, CSNK2B, CSRP1, CST3, CST7, CTBP1, CTCF, CTDNEP1, CTDSP2, CTNNA1, CTSC, CTSH, CTSL, CTSW, CUL1, CUX1, CXCL2, CXCL5,
CXCL8, CXCR4, CYBA, CYC1, CYFIP2, CYLD, CYP1B1, CYRIA, CYTH1, DAP, DAP3, DCAF8, DCTD, DCTN3, DDB1, DDHD2, DDOST, DDX19B, DDX39A, DDX39B, DDX3X, DDX5, DECR1, DEDD, DEGS1,
DENND4B, DENND5A, DESI2, DHX15, DHX8, DHX9, DKFZP586I1420, DMAC2L, DMTN, DNAJA1, DNAJB6, DOCK1, DOCK2, DPM1, DPM2, DPYSL2, DSTN, DUSP1, DUSP11, DUSP5, DUSP6, DVL3, DYNC1H1, DYNLT3, DYRK1A,
EAPP, ECE1, EDC4, EED, EEF1D, EEF1G, EEF2, EFNA2, EHD1, EIF1, EIF2AK2, EIF3B, EIF3CL, EIF3D, EIF3F, EIF3G, EIF3I, EIF3K, EIF4A1, EIF4A2, EIF4B, EIF4EBP2, EIF4G1, EIF4G2, EIF5,
ELOB, ELOC, EMP3, ENC1, ENG, ENSA, EPB41L3, EPS15, ERH, ERP29, ESS2, ETF1, ETHE1, F8A3, FABP5, FAF2, FAIM2, FAM120A, FAM168B, FAM21D, FAM32A, FAM53B, FAM89B, FASTK, FAU,
FBL, FBN2, FBXO21, FBXO7, FBXO9, FCER1G, FCGR3A, FCGR3B, FCGRT, FCN1, FGR, FKBP1A, FMNL1, FNBP1, FNBP4, FNTA, FOS, FOSL2, FOXJ2, FOXJ3, FOXN3, FOXO1, FOXO3, FPR2, FRG1,
FUS, FYN, G0S2, GABARAP, GABARAPL2, GADD45A, GADD45B, GAK, GALNT1, GANAB, GBP1, GBP2, GCH1, GDI2, GGA2, GLO1, GLUD1, GLUD2, GMFB, GMPR, GMPS, GNA13, GNAI2, GNB1, GNB2,
GNE, GNLY, GNS, GOLGA4, GORASP2, GOSR1, GPR183, GPR65, GPS2, GPSM3, GRINA, GSE1, GSK3B, GSPT1, GSTP1, GTF2A2, GTF2B, GTF3A, GTF3C1, GUK1, GYG1, GYPB, GZMB, GZMH, GZMK,
H1-10, H2AZ2, H3-3B, HABP4, HADHA, HADHB, HBB, HBP1, HCAR3, HCK, HCLS1, HDAC1, HDAC5, HEXIM1, HGS, HINT1, HLA-DMA, HLA-DPA1, HLA-DPB1, HLA-DQA1, HLA-DQB1, HLA-DRA, HLA-DRB5, HLA-E, HLA-F,
HLA-G, HMGA1, HMGN1, HMGN3, HMGN4, HMGXB4, HNRNPA1, HNRNPA1P33, HNRNPC, HNRNPDL, HNRNPH3, HNRNPM, HNRNPU, HNRNPUL1, HSBP1, HSD17B10, HSF2, HSPA9, HSPB2, HUWE1, IARS2, ICAM3, ICE1, ID1, ID2,
ID2B, IDH2, IDH3B, IDI1, IER2, IER3, IFI30, IFI35, IFI6, IFITM1, IFITM2, IFITM3, IFNAR2, IFT25, IGHM, IK, IL10RA, IL10RB, IL1B, IL1RN, IL2RG, IL4R, IL6ST, ILF2, ILF3,
IMPDH1, IMPDH2, IQGAP1, IRF1, IRF4, IRF5, IRF9, ISCA1, ISCU, ISG15, ISG20L2, IST1, ITGB2, ITPA, JADE2, JAK1, JARID2, JMJD1C, JMJD6, JOSD1, JTB, JUN, JUND, KARS1, KAT6A,
KBTBD2, KCNAB2, KDM2A, KDM5A, KHDRBS1, KIAA0232, KIDINS220, KIF13B, KIR3DL3, KLC1, KLF6, KLHL21, KLRB1, KPNA2, KPNA3, KRAS, KRT10, KRT17, KRT8, KXD1, LAMP1, LAMTOR5, LAPTM4A, LASP1, LCP1,
LCP2, LGALS1, LGALS9, LILRA1, LIMK2, LITAF, LMNA, LMNB1, LMO2, LOC100093631, LOC100287534, LOC100293977, LOC100507620, LOC100510519, LOC150776, LRP10, LRPAP1, LSM14A, LSM4, LSM7, LSP1, LTB, LYN, MACF1, MAD2L1BP,
MAFF, MAGOH, MALT1, MAN2A2, MAN2B1, MAN2C1, MAP2K2, MAP2K3, MAP3K5, MAP4K1, MAP4K4, MAP4K5, MAPK1IP1L, MAPK6, MAPKAPK2, MAPKAPK3, MAPKAPK5, MAPRE1, MARCHF6, MARCKSL1, MARF1, MAST3, MCL1, MCM3AP, MCM6,
MED6, METAP1, MFAP1, MICB, MIR22HG, MKRN1, MLF2, MNT, MOAP1, MOB1A, MOB4, MPHOSPH6, MPP1, MPPE1, MPRIP, MRTFA, MSH6, MSL1, MTDH, MTF2, MTMR11, MTMR6, MVK, MXI1, MXRA7,
MYCBP2, MYD88, MYH9, MYO1F, MYO9B, N4BP1, NAE1, NAMPT, NAP1L1, NAP1L4, NBN, NBR1, NCOA1, NCOA6, NCOR2, NDUFA1, NDUFA2, NDUFA9, NDUFAB1, NDUFB8, NDUFS2, NDUFS5, NDUFV1, NECAP1, NELFE,
NFATC3, NFE2L2, NFIL3, NFKB1, NFKBIA, NFKBIE, NGDN, NIPSNAP2, NISCH, NKG7, NME1, NME2, NONO, NPC2, NR1H2, NR3C1, NR4A2, NRIP1, NRTN, NUCLEOLIN, NUFIP1, NUP188, NUP50, NUP88, NUP98,
OASL, OAZ2, ODC1, OGA, OPTN, OS9, OSGIN2, OTUD4, OXA1L, P2RX4, P2RY10, PA2G4, PABPC1, PABPC4, PACS2, PAFAH1B1, PAIP1, PARP1, PATZ1, PCBP2, PDCD6, PDE4B, PEA15, PECAM1, PEX11B,
PFDN5, PFN1, PGRMC2, PHB2, PHF2, PHLDA2, PI4KAP1, PI4KB, PIEZO1, PIGA, PIM1, PIM2, PIP4K2A, PJA2, PKM, PKMYT1, PLAAT4, PLAUR, PLCL2, PLEK, PLEKHB2, PLEKHO2, PLK3, PLXNB2, PMAIP1,
PNP, POLA2, POLDIP3, POLE3, POLR2C, POLR2F, POLR2I, POLR2L, POLR3C, POM121, PPIF, PPIL3, PPM1A, PPM1G, PPP1CA, PPP1CC, PPP1R15A, PPP1R3C, PPP1R7, PPP2CA, PPP2R1A, PPP2R2A, PPP2R5A, PPP2R5C, PPP6C,
PPP6R1, PPT1, PQBP1, PRDM2, PRDX1, PRDX2, PRKCB, PRKCD, PRKCQ, PRKD2, PRKRA, PRPF18, PRPF31, PRPF40A, PRPF8, PRPS1, PRRC2C, PSAP, PSEN1, PSG11, PSIP1, PSKH1, PSMA2, PSMA3, PSMA4,
PSMB1, PSMB10, PSMB3, PSMB6, PSMB7, PSMB9, PSMC1, PSMC3, PSMC5, PSMD10, PSMD11, PSMD2, PSMD3, PSMD4, PSMD6, PSMD8, PSMD9, PSME1, PSME2, PSME4, PSMF1, PTDSS1, PTGDS, PTGER2, PTGS2,
PTK2B, PTP4A2, PTPN11, PTPRC, PTPRE, PUF60, PUM1, PUM2, R3HDM1, R3HDM2, RAB14, RAB1A, RAB21, RAB3GAP1, RAB5A, RAB5C, RAB8A, RAB9A, RABAC1, RABGAP1L, RABGGTB, RAC1, RAC2, RACK1, RAD21,
RAD23A, RAD23B, RAE1, RALY, RAN, RAPGEF2, RASGRP2, RBBP4, RBCK1, RBM14, RBM39, RBM5, RBMXL2, RCOR1, REEP5, RELA, RELB, RER1, RERE, RETREG3, RFC4, RFTN1, RGPD6, RGS1, RGS19,
RGS2, RHEB, RHOA, RHOH, RHOQ, RIN2, RING1, RIOK3, RIPK1, RNF10, RNF115, RNF126, RNF14, RNF4, RNF6, RNH1, RNPEP, RNPS1, RO60, ROCK1, RPIA, RPL10A, RPL12, RPL18AP3, RPL21,
RPL28, RPL32, RPL35, RPL36AL, RPL37A, RPL41, RPL8, RPLP0, RPLP1, RPLP2, RPN2, RPS10, RPS11, RPS12, RPS13, RPS14, RPS15, RPS15A, RPS17, RPS18, RPS19, RPS2, RPS21, RPS5, RPS6,
RPS6KA3, RPS9, RPSA2, RRAGA, RRAS, RSL1D1, RSRC2, RUNX3, RXRA, RYK, S100A4, S100A9, SAFB, SAFB2, SAP18, SAP25, SAR1A, SASH3, SAT1, SATB1, SCAF8, SDF2, SDHA, SDHB, SEC14L1,
SEC63, SECISBP2L, SECTM1, SELENBP1, SELENOW, SEM1, SEPTIN2, SEPTIN6, SEPTIN9, SERPINA1, SERPINB6, SERPING1, SERTAD2, SET, SETD1B, SF1, SF3A1, SF3A3, SFI1, SFPQ, SFXN3, SGK1, SH2B3, SH3BP1, SH3GLB1,
SHC1, SIAH1, SIK1, SIVA1, SKP1, SLA, SLC10A3, SLC1A5, SLC20A1, SLC25A1, SLC25A3, SLC25A36, SLC25A46, SLC25A6, SLC30A1, SLC35A3, SLC39A6, SLC3A2, SLC46A3, SLC4A1, SLC6A8, SLC7A5, SLC7A7, SLC9A6, SMAD3,
SMAD7, SMARCA4, SMARCA5, SMARCC1, SMARCE1, SMC5, SMG7, SND1, SNORA21, SNRK, SNRNP200, SNRNP70, SNRPA, SNRPB, SNRPB2, SNRPD2, SNRPF, SNRPG, SNW1, SNX4, SOD1, SOD2, SON, SORL1, SOS2,
SOX4, SP100, SPN, SPOCK2, SPRY2, SQSTM1, SREBF1, SREK1, SRF, SRP19, SRP72, SRRM1, SRRM2, SRRT, SRSF10, SRSF2, SRSF4, SRSF5, SRSF6, SRSF9, SSBP1, SSR4, SSRP1, ST3GAL5, STAM,
STARD7, STAT1, STAT3, STAT4, STAT5A, STAT5B, STAT6, STAU1, STK10, STK17A, STK17B, STK24, STRAP, STX11, STX16, SUMO1, SUMO3, SURF1, SUSD6, SYK, SYNCRIP, SYNGR2, SYPL1, TAB2, TACC1,
TAF10, TAF11, TAF7, TALDO1, TAP1, TAPBP, TAX1BP1, TBCB, TBCC, TBPL1, TCEA1, TCERG1, TCF25, TCIRG1, TERF2IP, TFE3, TFR2, TFRC, TGFB1, TGFBI, TGFBR2, TGIF1, THAP12, THBD, THBS1,
THEMIS2, THUMPD1, TIAL1, TIGR: HG1800-HT1823, TIMM17A, TIMP1, TIMP2, TIPARP, TKT, TLE4, TLE5, TLK2, TMBIM6, TMED2, TMEM123, TMEM131, TMEM131L, TMEM147, TMEM243, TMT1A, TMX1, TMX4, TNF, TNFAIP2, TNFAIP3,
TNFAIP8, TNFSF10, TNIP1, TNK2, TOM1, TOMM20, TOMM70, TOP1, TOP1P2, TOP3B, TOPORS, TOR1AIP1, TP53BP2, TRA2B, TRAF1, TRAPPC8, TRBC1, TRBC2, TRD, TRIM13, TRIM26, TRIM58, TSG101, TSN, TSPAN5,
TSPYL2, TSPYL4, TTC3, TUBA1A, TUBA1B, TUBB3, TUBB4B, TUFM, TUG1, TUSC2, TXN, TXNIP, TXNL4A, TYMP, TYROBP, U2AF1, UBAC1, UBC, UBE2A, UBE2D1, UBE2D2, UBE2D3, UBE2G2, UBE2I, UBE2J1,
UBE2L3, UBE2L6, UBE2M, UBE2N, UBE2S, UBE3A, UBE4A, UBN1, UBQLN2, UBXN1, UCP2, UFD1, UGDH, UPF1, UQCR11, UQCRC2, UQCRFS1, URI1, UROD, USF2, USP1, USP22, USP24, USP33, USP7,
USP9X, USP9Y, UTP18, UTP3, UVRAG, VAMP2, VAMP3, VAMP5, VAV1, VDAC2, VEGFB, VPS11, VPS26A, VTI1B, W28732, WAPL, WARS1, WAS, WBP2, WDR1, WDR37, WIPF2, WSB2, WTAP, XK,
XPO1, XRCC5, XRCC6, YBX1, YME1L1, YTHDC1, YWHAB, YWHAQ, YWHAZ, ZAP70, ZBED4, ZC3H15, ZC3HAV1, ZFP36, ZFP36L2, ZFR, ZNF101, ZNF207, ZNF384, ZNF410, ZNF428, ZNF44, ZNF91, ZNHIT1, ZNHIT3
